Organism: Homo sapiens
Source: Harmonizome dataset Tahoe Therapeutics Tahoe 100M Perturbation Atlas
Set type: drug perturbation
Association: gene-drug perturbation associations by differential expression of gene following drug perturbation
Measurement: gene expression by RNA-seq

Increased expression (100):
VEGFA, EREG, GPRC5A, CD46, GBE1, FAM13A, PRELID2, ASPH, HSP90AB1, P4HA1, PTMA, PPP2R2A, MUC6, TMSB4X, RNF145, NPSR1, ZNF292, CCNY, KTN1, ANTXR2, PTPRR, TXNIP, MACF1, RPL14, DSPP,
COPA, DSCAM, TNFRSF10B, NDRG1, PLAUR, EZR, MED13L, RALGPS2, TRA2A, ATP1B1, B2M, ANKRD11, CDK19, UBA6, RPS12, FERMT1, PRSS3, VMP1, RAP1B, GRB10, TM9SF3, KMT2C, PPARG, RPS6, MDM2,
FNBP1L, NFAT5, USP53, ANXA11, ADD3, KMT2E, ITPRID2, HIVEP2, ZMYM2, ESYT2, CYP3A5, GRIN2B, YTHDC1, HDGF, MXI1, MMAB, SPPL3, MAML3, SUCO, SAMD5, KDM6A, ITGA6, NCKAP1, PRRC2C, RBPJ,
PTEN, TPM4, USP24, MGAT5, ARHGAP32, KAT6B, UACA, FUT3, HNRNPA3, MED13, BCLAF1, PTPRJ, HSD17B12, OSBPL8, OGA, APBB2, ZNF148, WAC, ABHD2, BAZ2B, OSBPL9, SLC35A3, ITGA2, LRCH1, PCBP2

Decreased expression (100):
GAPDH, HSPA5, SLC12A2, HSP90B1, LOC112694756, CEMIP, H1-0, MYO1E, GMDS, FTH1, CD44, LDHA, CANX, AGR2, NALF1, RPLP0, ARF1, GDF15, EIF1, EXT1, SPTBN1, PIGR, PDIA3, HDLBP, POF1B,
RPLP1, EIF4G2, CADPS, FHL2, SEC31A, ABLIM1, RACK1, SLC7A11, SNTB1, TMSB10, RRBP1, PHLDA1, EEF1A1, TNFRSF21, LMO7, NCEH1, PRKDC, CCND1, VTI1A, RPL11, TFRC, VCL, COBL, RPL34, ANXA1,
MUC5AC, HSPD1, LGALS4, SEL1L, PABPC1, VDAC1, PPP3CA, POLR2A, EGR1, RPS24, HMGA1, NFIA, PKP4, TGFBR2, KRT19, CACNB2, ACTN4, PALLD, AHNAK, NCOA7, TPT1, RPL28, BPTF, PRG2, KLF6,
SRP72, FAF1, SHROOM3, ASCC3, LRRK1, SAMD12, LGALS3, MUC13, COPB2, MBD5, CDK13, ITPR2, EXOC4, BTBD9, DDX5, KDM3A, UBC, TKT, KANK1, DSG2, ADGRV1, KLF5, GCLC, ATF6, TUBB4B

Gene set: Indacaterol (maleate)_LS 180
Indacaterol (maleate) perturbation in LS 180 cell line (Tahoe Therapeutics)
